Set: BRD-K66457675
Species: Homo sapiens
Database: Harmonizome dataset LINCS L1000 CMAP Chemical Perturbation Consensus Signatures
Set type: small molecule perturbation
Association: gene-small molecule associations by differential expression of gene following small molecule perturbation
Measurement: gene expression by L1000 assay

Increased expression (28):
EXOC7, TGFBR2, REST, CASP6, ZNF140, SPTLC1, NR2F1, G3BP2, SPAG16, SLC7A11, PLA2G12A, ZNF266, LARS1, STEAP1, GTF2H3, BDNF, GJA1, TRAPPC11, PVR, ZNF587, RNF167, POLR2B, ZNF248, SEMA3A, KRIT1,
ADGRG2, GREM2, WNT5A

Decreased expression (27):
ABCF1, CHP1, TRPV5, NFATC4, SOCS7, TNFSF9, CORO7, SF3B4, ELL, GNAS, NAT2, DHX16, DGCR11, HNRNPL, SCNM1, PRRC2A, FUT7, OR1D2, CD14, C21orf91, LIMD2, LILRB2, MCM10, RNF31, ADRM1,
RNF115, KIR2DS4
